# transfection with siRNA targeting metastasis suppressor CASP8 GSE53668 mcf7:242

Organism: Homo sapiens
Source: Enrichr library MCF7 Perturbations from GEO
Set type: genes differentially expressed in MCF7 cells after a perturbation
Resource: http://www.ncbi.nlm.nih.gov/geo/

Up-regulated or higher (454):
ABCD3, ABCE1, ABRACL, ACKR3, ACTL6A, ACTR3, ADNP, AIDA, AK3, AMD1, AMZ2, ANP32A, AP2M1, AP3S1, APPBP2, ARF4, ARL6IP1, ARMC1, ARPC1A, ARPC2, ARPP19, ASAH1, ASNSD1, ASS1, ATP1B1,
ATP2B1, ATP5F1E, ATP5MC2, ATP5MC3, ATP5ME, ATP5MJ, ATP5PF, ATP6AP1, ATP8B1, AUP1, AZIN1, BAG3, BAMBI, BAZ1A, BCAS2, BEX3, BLOC1S2, BRIP1, BRK1, BTBD1, BTG1, BZW1, BZW2, C12orf75, C15orf61,
C17orf58, C1D, C1QBP, C2orf69, CAPZA1, CBX3, CCNC, CCND1, CCNG1, CCNH, CD164, CD24, CDKN1B, CEACAM6, CEBPB, CHCHD1, CHCHD2, CHMP2B, CIAO2A, CMC1, CMPK1, CMTR2, CNIH1, COX16, COX7A2,
COX7A2L, CPNE3, CREG1, CRNDE, CSDE1, CSE1L, CXXC5, CYC1, CYCS, CYP1B1, CYP51A1, DAZAP1, DBF4, DCAF7, DCPH1, DDIT4, DDX1, DDX21, DDX5, DEK, DLD, DPH3, DPM1, DSP, DSTN,
DYNLL1, EEIG2, EGR3, EID1, EIF1AX, EIF1B, EIF2A, EIF2S3, EIF3CL, EIF3E, EIF3I, EIF3M, EIF4G2, ELOC, ENOPH1, EPB41L4A-AS1, ERH, ERMP1, ESRP1, ETFA, FAM220A, FAM8A1, FIS1, FMR1, FTH1P5,
FUT8, FYTTD1, GABARAPL2, GALNT7, GARS1, GCH1, GCSHP5, GDE1, GGH, GHITM, GNAI3, GNG10, GNG5, GOLPH3, GPR27, GPX4, GREB1, GSKIP, GTF2IP1, GTF3C6, GTPBP4, H2BC12, HACD2, HADHB, HDGFL3,
HEATR6, HIF1A, HLTF, HMGN3, HNRNPH2, HNRNPK, HSPE1, IER3, IER5, IGF1R, INSIG1, IRF2BPL, ISCU, ISOC1, ITGAV, ITM2B, JUP, KCTD3, KDELR2, KIF5B, KLF10, KPNA2, KPNA4, KPNB1, KRT10,
KTN1, LAMTOR1, LAMTOR5, LAPTM4A, LAPTM4B, LASP1, LOC100506847, LOC728825, LSM14A, LXN, LYPLA1, MAL2, MAPK6, MATR3, MDH2, ME1, MEST, METRNL, METTL2B, MFSD1, MGST1, MICU2, MIR21, MMADHC, MORF4,
MORF4L1, MRPL3, MRPL33, MRPL36, MRPS10, MRPS24, MSMO1, MT-CO3, MTHFD2, MTPN, MYO1B, NAA50, NAE1, NAP1L1, NARS1, NCKAP1, NDUFA1, NDUFA3, NDUFA5, NDUFC1, NEDD8, NEK7, NELFCD, NET1, NHERF1,
NHP2, NMD3, NOL11, NOP58, NPTN, NPY1R, NR2F2, NRAS, NRIP1, NUCLEOLIN, NUDT19, ODC1, OTUD6B, PABIR2, PABPC4, PAIP1, PANK3, PAPSS2, PARD6B, PARK7, PCNA, PCNP, PDCL3P4, PFDN4, PFN1,
PFN2, PGAM1, PHB2, PHLDA2, PLEKHB2, PLEKHF2, PLK2, PLOD2, PLS1, PNMA1, POLR1D, POLR2K, POM121C, PPA1, PPIL1, PPP1CB, PPP1CC, PPP1R15B, PPP3CA, PRDX1, PRDX4, PRDX5, PRMT6, PRR13, PSMA4,
PSMA6, PSMB5, PSMC6, PSMD10, PSMD12, PSMG1, PTGES3, PTMAP5, PTP4A1, PTP4A2, PTTG1IP, RAB10, RAB5A, RAB6C, RAD21, RAMAC, RAP1B, RAP2C, RARS1, RASGRP1, RBMX, RBX1, RCN2, RDX, RINT1,
RND3, RNF11, RNF114, RNF149, RNFT1, ROBO1, RPL22L1, RPL23, RPL36, RPL36AL, RPL4, RPL7L1, RPL8, RPS14P3, RPS25, RPS27L, RPS6KB1, RPS8, RPS9, RRAGA, RRM2B, RTN4, RXRA, S100A11, SCAF8,
SCOC, SDCBP, SEC23A, SEC23B, SEC61G, SELENOF, SEM1, SEMA3C, SERINC1, SERINC5, SETP4, SF3B1, SGPP1, SH3BGRL, SKA2, SKP1, SLC25A24, SLC25A32, SLC25A43, SLC25A6, SLC38A2, SLC7A5, SMG1P5, SMIM15, SMIM26,
SMNDC1, SNHG19, SNHG8, SNRPD1, SNRPE, SNX3, SNX6, SOD1, SPAG7, SPCS1, SPIN1, SPOPL, SPTLC1, SPTSSA, SRP19, SRP72, SRSF11, SSB, SSR1, SSR4, STAG2, STK26, STK39, STRAP, SUCLA2,
SUCO, SULF2, SUMO2, SUMO4, SYPL1, TAF7, TARS1, TATDN1, TAX1BP3, TBCA, TCEAL1, TCERG1, TDP2, THOC7, TIMCC, TM9SF2, TMA7, TMED2, TMED7, TMEM123, TMEM135, TMEM14B, TMEM14C, TMEM167A, TMEM258,
TMEM38B, TMEM64, TMOD3, TMX1, TOMM20, TOMM5, TOMM6, TOMM7, TOP2B, TPBG, TPD52, TRAM1, TRIM16, TSPYL1, TSPYL4, TVP23B, TXN, TXNDC9, UBA2, UBE2A, UBE2E3, UBE2V2, UBE4A, UBL3, UBP1,
UBQLN1, UBQLN2, UBR7, UGCG, UGDH, UQCR11, UQCRFS1, USP32, USP32P2, VAMP7, VAMP8, VDAC1, WSB2, WWP1, XPOT, YBX3, YES1, YME1L1, YTHDF3, YWHAG, YWHAQ, YWHAZ, ZBTB41, ZFAS1, ZMPSTE24,
ZNF146, ZNF217, ZNG1A, ZNG1F

Down-regulated or lower (146):
COX6C, H3-3B, MT-CO2, ATP5F1C, RPL34, GSTM3, TXNDC5, GGCT, KRT8, POLR3K, MT-ND4, RPLP1, RPS3A, H1-2, SMIM14, NDUFAB1, MYOF, UBC, RPL36A, RPL39, NBPF20, AGR2, RPL23A, SET, TPD52L1,
HMGN2, RAB31, RPS14, RPL9, CDK1, PPIA, ACTG1, RPL24, TFF1, FAU, RPL41, RPL7A, H2AX, PPIC, RPL13, RPL27, TMSB10, CA2, TUBA1C, IFITM2, MT-ND3, EIF4A1, PCLAF, RPL12, CD9,
TMSB4X, NBPF10, RPS16, HSPB1, FTL, HNRNPAB, SLC25A5, ERP29, MT-CO1, RAD51C, RPS19, RPSA, CDK4, H2AJ, RPS15A, TUBA1A, HUWE1, RPS20, MYL12B, AGR3, RPS29, PTMA, RPS15, CD63, RPS2,
RPL32, KRT19, LMNB1, H3P6, RPS6, RPS23, DAD1, RRM2, HSP90AA1, MT-ND2, CIAO2B, BLVRB, PABPC3, H2AZ1, EEF1A1P9, RPS5, ID1, PSMC5, CTBP2, TRMT5, MYL6, RPL37A, SFXN2, RPL27A, RPS18,
PPP1CA, RPL30, PRC1, FEN1, SLC39A6, NPM1, TUBB3, EEF1G, GAPDH, PABPC1, TUBA1B, RPS24, ID2, UBB, KRT18, KIF20A, HSPA5, CKS2, TUBB, RPS17, PSME2, RPL35, RPL13AP6, HNRNPA3, CDH1,
KARS1, MRFAP1, PSMD6, EEF1A1, RCC2, TUBB4B, MT-ATP6, RPS21, RPL6, LPCAT1, H4C3, RPS7, ARPC3, HNRNPA1P10, RPS27, RPLP0, TCEAL3, ACTB, MIR1244-3, CEP15, TPT1

Study: GSE53668
